Gene list: quinisocaine-2151
Species: Homo sapiens
Database: Harmonizome dataset CMAP Signatures of Differentially Expressed Genes for Small Molecules
Set type: small molecule perturbation
Association: gene-small molecule associations by differential expression of gene following small molecule perturbation
Measurement: gene expression by microarray

Increased expression (99):
- ITGBL1 (integrin subunit beta like 1)
- SORBS3 (sorbin and SH3 domain containing 3)
- EFNB2 (ephrin B2)
- GRIA4 (glutamate ionotropic receptor AMPA type subunit 4)
- EDIL3 (EGF like and discoidin domains 3)
- RPS4Y1 (ribosomal protein S4 Y-linked 1)
- CCDC57 (coiled-coil domain containing 57)
- ZFPL1 (zinc finger protein like 1)
- PYHIN1 (pyrin and HIN domain family member 1)
- EDRF1 (erythroid differentiation regulatory factor 1)
- PTCRA (pre T cell antigen receptor alpha)
- PYGB (glycogen phosphorylase B)
- IFI6 (interferon alpha inducible protein 6)
- ANO2 (anoctamin 2)
- CXCL6 (C-X-C motif chemokine ligand 6)
- EFNA5 (ephrin A5)
- NCLN (nicalin)
- ICOS (inducible T cell costimulator)
- CXCR3 (C-X-C motif chemokine receptor 3)
- COL4A2 (collagen type IV alpha 2 chain)
- MAP4 (microtubule associated protein 4)
- C1QTNF1 (C1q and TNF related 1)
- CAMK4 (calcium/calmodulin dependent protein kinase IV)
- ZNF862 (zinc finger protein 862)
- MYO15A (myosin XVA)
- SAG (S-antigen visual arrestin)
- RNF126P1 (ring finger protein 126 pseudogene 1)
- GALC (galactosylceramidase)
- INPP4A (inositol polyphosphate-4-phosphatase type I A)
- AFDN (afadin, adherens junction formation factor)
- ACACB (acetyl-CoA carboxylase beta)
- ATG10 (autophagy related 10)
- CD209 (CD209 molecule)
- SLC35D2 (solute carrier family 35 member D2)
- SPTAN1 (spectrin alpha, non-erythrocytic 1)
- CYRIB (CYFIP related Rac1 interactor B)
- GAB1 (GRB2 associated binding protein 1)
- CLCN4 (Cl-/H+ antiporter 4)
- PHLDA1 (pleckstrin homology like domain family A member 1)
- PMS2P3 (PMS1 homolog 2, mismatch repair system component pseudogene 3)
- ZNF518A (zinc finger protein 518A)
- CEMIP2 (cell migration inducing hyaluronidase 2)
- MAP7 (microtubule associated protein 7)
- H4C5 (H4 clustered histone 5)
- CPTP (ceramide-1-phosphate transfer protein)
- NPAT (nuclear protein, coactivator of histone transcription)
- TCAF1 (TRPM8 channel associated factor 1)
- SERHL2 (serine hydrolase like 2)
- FZD1 (frizzled class receptor 1)
- FLOT1 (flotillin 1)
- APAF1 (apoptotic peptidase activating factor 1)
- LRRFIP2 (LRR binding FLII interacting protein 2)
- THSD7A (thrombospondin type 1 domain containing 7A)
- ENTPD7 (ectonucleoside triphosphate diphosphohydrolase 7)
- OPRPN (opiorphin prepropeptide)
- FLT1 (fms related receptor tyrosine kinase 1)
- NPEPL1 (aminopeptidase like 1)
- NIN (ninein)
- KIT (KIT proto-oncogene, receptor tyrosine kinase)
- NEK9 (NIMA related kinase 9)
- ALAD (aminolevulinate dehydratase)
- GPR153 (G protein-coupled receptor 153)
- FOXD2 (forkhead box D2)
- REPS2 (RALBP1 associated Eps domain containing 2)
- ZSWIM1 (zinc finger SWIM-type containing 1)
- FRAS1 (Fraser extracellular matrix complex subunit 1)
- RAB40A (RAB40A, member RAS oncogene family)
- MLLT10 (MLLT10 histone lysine methyltransferase DOT1L cofactor)
- FAS (Fas cell surface death receptor)
- RRN3P1 (RRN3 pseudogene 1)
- RIPOR1 (RHO family interacting cell polarization regulator 1)
- LILRB2 (leukocyte immunoglobulin like receptor B2)
- NUDT18 (nudix hydrolase 18)
- FOLR2 (folate receptor beta)
- ZNF510 (zinc finger protein 510)
- MUC3B (mucin 3B, cell surface associated)
- OAS2 (2'-5'-oligoadenylate synthetase 2)
- AGPAT4 (1-acylglycerol-3-phosphate O-acyltransferase 4)
- PIGQ (phosphatidylinositol glycan anchor biosynthesis class Q)
- RAPGEFL1 (Rap guanine nucleotide exchange factor like 1)
- TMC7 (transmembrane channel like 7)
- NFATC1 (nuclear factor of activated T cells 1)
- FASLG (Fas ligand)
- TNFSF14 (TNF superfamily member 14)
- IQCK (IQ motif containing K)
- CCDC71 (coiled-coil domain containing 71)
- MR1 (major histocompatibility complex, class I-related)
- RTL8A (retrotransposon Gag like 8A)
- SNAPC2 (small nuclear RNA activating complex polypeptide 2)
- NALF1 (NALCN channel auxiliary factor 1)
- CNOT9 (CCR4-NOT transcription complex subunit 9)
- DLK2 (delta like non-canonical Notch ligand 2)
- ITGB5 (integrin subunit beta 5)
- ABCA1 (ATP binding cassette subfamily A member 1)
- SLC9A5 (solute carrier family 9 member A5)
- ATXN3 (ataxin 3)
- TBL2 (transducin beta like 2)
- ATF7IP (activating transcription factor 7 interacting protein)
- MORN1 (MORN repeat containing 1)

Decreased expression (97):
- AAR2 (AAR2 splicing factor)
- ACAD10 (acyl-CoA dehydrogenase family member 10)
- AHCTF1 (AT-hook containing transcription factor 1)
- AHDC1 (AT-hook DNA binding motif containing 1)
- ANKRD13C-DT (ANKRD13C divergent transcript)
- ANKRD36 (ankyrin repeat domain 36)
- APOBEC2 (apolipoprotein B mRNA editing enzyme catalytic subunit 2)
- APOBEC3C (apolipoprotein B mRNA editing enzyme catalytic subunit 3C)
- ARSB (arylsulfatase B)
- ASB7 (ankyrin repeat and SOCS box containing 7)
- ASH1L (ASH1 like histone lysine methyltransferase)
- ASPN (asporin)
- AXIN1 (axin 1)
- BAHCC1 (BAH domain and coiled-coil containing 1)
- BCORL1 (BCL6 corepressor like 1)
- BNC2 (basonuclin zinc finger protein 2)
- BPHL (biphenyl hydrolase like)
- BTBD18 (BTB domain containing 18)
- C22orf46P (chromosome 22 open reading frame 46, pseudogene)
- C5AR1 (complement C5a receptor 1)
- CAPN15 (calpain 15)
- CBX4 (chromobox 4)
- CCDC85C (coiled-coil domain containing 85C)
- CD3D (CD3 delta subunit of T-cell receptor complex)
- CD9 (CD9 molecule)
- CHRNA10 (cholinergic receptor nicotinic alpha 10 subunit)
- CLEC4E (C-type lectin domain family 4 member E)
- CRADD (CARD and death domain containing adaptor protein)
- CSF1R (colony stimulating factor 1 receptor)
- DDX54 (DEAD-box helicase 54)
- DEFB1 (defensin beta 1)
- DGKG (diacylglycerol kinase gamma)
- DNM3 (dynamin 3)
- DYNC2H1 (dynein cytoplasmic 2 heavy chain 1)
- EGR2 (early growth response 2)
- ELP6 (elongator acetyltransferase complex subunit 6)
- ERCC2 (ERCC excision repair 2, TFIIH core complex helicase subunit)
- ETV4 (ETS variant transcription factor 4)
- FOSL1 (FOS like 1, AP-1 transcription factor subunit)
- FURIN (furin, paired basic amino acid cleaving enzyme)
- GIT1 (GIT ArfGAP 1)
- GSTT1 (glutathione S-transferase theta 1)
- H1-4 (H1.4 linker histone, cluster member)
- H2AC14 (H2A clustered histone 14)
- HRH1 (histamine receptor H1)
- HYAL3 (hyaluronidase 3)
- IFIT2 (interferon induced protein with tetratricopeptide repeats 2)
- IGLL3P (immunoglobulin lambda like polypeptide 3, pseudogene)
- INF2 (inverted formin 2)
- INO80D (INO80 complex subunit D)
- KDM5C (lysine demethylase 5C)
- LZTS3 (leucine zipper tumor suppressor family member 3)
- MACF1 (microtubule actin crosslinking factor 1)
- MAK (male germ cell associated kinase)
- MANSC1 (MANSC domain containing 1)
- MAPK13 (mitogen-activated protein kinase 13)
- MED15 (mediator complex subunit 15)
- MICOS10P1 (MICOS10 pseudogene 1)
- MINDY3 (MINDY lysine 48 deubiquitinase 3)
- MYOZ3 (myozenin 3)
- N4BP2L2-IT2 (N4BPL2 intronic transcript 2)
- NTSR1 (neurotensin receptor 1)
- PADI1 (peptidyl arginine deiminase 1)
- PDGFD (platelet derived growth factor D)
- PHACTR1 (phosphatase and actin regulator 1)
- PLTP (phospholipid transfer protein)
- PMFBP1 (polyamine modulated factor 1 binding protein 1)
- PNOC (prepronociceptin)
- POLL (DNA polymerase lambda)
- PPDPF (pancreatic progenitor cell differentiation and proliferation factor)
- PPT2 (palmitoyl-protein thioesterase 2)
- PRR7 (proline rich 7, synaptic)
- RAB13 (RAB13, member RAS oncogene family)
- RAB3IL1 (RAB3A interacting protein like 1)
- RRAS (RAS related)
- SETD6 (SET domain containing 6, protein lysine methyltransferase)
- SLC15A3 (solute carrier family 15 member 3)
- SLC2A6 (solute carrier family 2 member 6)
- SLC2A8 (solute carrier family 2 member 8)
- SLC4A2 (solute carrier family 4 member 2)
- SLC68A1 (solute carrier family 68 member 1)
- SLC9A1 (solute carrier family 9 member A1)
- SMPD2 (sphingomyelin phosphodiesterase 2)
- SNAI1 (snail family transcriptional repressor 1)
- STEAP3 (STEAP3 metalloreductase)
- TAF13 (TATA-box binding protein associated factor 13)
- THEM6 (thioesterase superfamily member 6)
- TOR4A (torsin family 4 member A)
- TRAIP (TRAF interacting protein)
- UBE2NL (ubiquitin conjugating enzyme E2 N like (gene/pseudogene))
- WASF3 (WASP family member 3)
- ZFHX2 (zinc finger homeobox 2)
- ZMYM3 (zinc finger MYM-type containing 3)
- ZNF250 (zinc finger protein 250)
- ZNF528 (zinc finger protein 528)
- ZNF770 (zinc finger protein 770)
- ZNHIT2 (zinc finger HIT-type containing 2)
